Organism: Homo sapiens
Source: Enrichr library Disease Perturbations from GEO
Set type: genes differentially expressed in disease samples or models against controls
Resource: http://www.ncbi.nlm.nih.gov/geo/

Up-regulated or higher (325):
LINC00328, FAXDC2, NPIPB3, SNORA4, PDGFD, KCNK2, NAIP, CPED1, STAG3L2, H2AC18, PAMR1, GOLGA8A, PER2, FTL, RASSF2, SNORD14E, SNORD15B, H4C5, DNM1P46, PKIG, EPHA7, SNORD74, CXCL12, SNORD12C, SNORA50A,
ECM1, MXD1, PPP1R15A, H4C15, LOC100130876, U2AF1L4, GPC6, MIR19B1, SLC41A1, DNAJB1, NAALAD2, LDB1, EDN3, SEMA5A, CXCL2, NBPF20, CCNL1, CFAP43, SLC9A8, NDNF, RNA28S5, SNORD26, LRP1B, SMG1P5, TNRC6A,
SNORD29, NFKBIA, FAT1, NBPF14, SNORD25, PEAK1, ZFP36, SNORD58A, LOC100127886, SNORA16A, CIART, WHR1, SNORD22, CCNT2, NFKBIZ, HCN1, LSAMP, H2BC21, LOC100129449, AGAP12P, ABCA8, GRID2, NBPF8, YY1AP1, LRRTM4,
SNORD13P2, IRF1, FREM1, ANO4, C4A, ENTREP1, TUBB2A, DEFB124, GABRA3, CACNA1D, ETV5, GNG12, BTG2, HBP1, LOC613037, CYLD, FRMD6, SNORD59B, YPEL2, SNORD15A, SNORD28, ATP1B2, MIR29C, PLAGL1, RORB,
FLJ27255, PHACTR2, MAP3K8, CNTNAP3, PLPP3, OLFM4, EIF5, NBPF15, SNORD43, SV2C, MOB4, OGT, LY6G5B, ICAM1, SMG1P7, TTC21A, PER3, SNORD78, STAG3L3, NFE2L3, FBXL20, TCN2, SNORD82, SNORD30, RIMS1,
CD83, PNP, DTX2P1-UPK3BP1-PMS2P11, SNORD44, CLCN5, RNA18S5, SNORA29, USP32P1, VLDLR-AS1, GDF9, ZBTB20, ANKRD36B, SAMD12, CRTC2, ADGRD1, ERMP1, GADD45B, PMS2P2, SNRPA1, SNORD75, USP32P2, TFAP2C, SNORA20, IST1, PRECSIT,
SNORA30, GFRA2, ETV1, LOC388022, CPEB4, ITPR2, EXPH5, ZNF442, NBPF12, NBPF10, AMD1, ZNF625, HSPA6, H2AC4, B3GALT1, COL15A1, PREX2, SNORD42B, TXNIP, MMP2, NCR3LG1, VCAM1, USPL1, IER2, NPIPB9,
FLJ16734, BRD2, ZNF844, TPP1, HYCC2, FNDC1, GARIN4, PTGR1, VLDLR, NOP56, BHLHE40, NBPF9, LOC646358, SLC7A5P1, CRYBA1, HK2, TRPM3, PLCXD3, GRIA4, LINC00852, KLF12, ATF7IP2, SNORD77, HSPA1B, SOD2,
OCLM, H1-6, LOC100128175, TP53BP2, CA2, SNORD27, RNU2-1, SNHG1, MCM7, NR1D1, SLC19A2, EGR3, SCN2A, DNAJB4, ASIC2, TMEM100, DNAJB6, SLC7A8, PNRC2, KHDRBS2, RBM14, NBPF19, SGIP1, RGS2, CCL2,
SLC16A1, COL6A6, SLC5A3, SNORA44, MFGE8, NR4A2, MAT2A, INO80D, CXCL8, ZCCHC8, CYB5D1, PMS2P8, LSMEM1, CACHD1, KIAA1191, SNORD116-21, IKZF5, SMG1P3, TIPARP, KIAA1210, TSPYL2, IGF1, CEMIP2, MAPRE2, LOC100127951,
SMG1P2, WSB1, SNORD50A, HLF, PRKCA, PHF1, SLC10A1, FOS, TNFAIP3, DUSP10, F13A1, RAB30, SNORD14C, H2BP1, TRA2B, NFKB1, TNFSF10, STX5, PLXDC1, NOTCH2NLA, SNORD116-19, TOB1, SEMA3A, POLG2, REL,
PDK4, LRRN1, MIER3, SNORD57, FOSB, NR1D2, GFPT2, KHDRBS3, RNF152, ABLIM1, RHOJ, HSPH1, LEAP2, ABCA1, CCDC144CP, ZBTB2, COLCA1, SNORA75, SNORD117, NBPF1, SNORD116-14, PLK2, CGAS, ZNF224, AXIN2,
DNAJA4, ZNF300, ALDH1A2, BHLHE41, EIF4A2, EGR2, ITGA9, HSPA1A, ATP10D, SNORD34, PPM1L, BCL2L11, ZMAT1, RGS4, SNORD24, LAMA2, ENPP2, LRP2, BIRC3, SNORD20, CHORDC1, RAD9B, LHFPL6, NXF1, PPP1R15B

Down-regulated or lower (275):
LYAR, OGN, GSTO1, RPL26L1, SNX7, MIF, PBK, RSPO3, COMMD8, NDUFAB1, FAM229B, DEXI, MPHOSPH6, ATP5MJ, EFEMP1, ANLN, FXN, STEAP1, HPRT1, NUSAP1, CENPW, TBC1D7, ACTA2, F2R, SMCO3,
AHR, MTCH2, ATP5ME, MRPS23, ATP5PO, TMEM230, TMSB15A, HACD4, ARHGAP11A, CDK1, NDUFS6, DLGAP5, SHCBP1, CEP55, LDHA, FBXO4, HTR2B, MRPL13, KIF14, CBLN1, KNL1, NOP10, ABRACL, PROM1, RGCC,
ERP27, FAM162A, SNORD116-6, TNFAIP6, GCA, SF3B6, NDUFA2, NDUFB6, IFT25, RGS10, GNG11, ADAMTS5, TOX, CDKN3, CABCOCO1, TMTC1, COX5B, KIF4A, SGO2, TMEM243, CRYZ, DIPK1A, LYRM7, ANXA2, MGST2,
HEBP2, THOC7, C1orf198, CCDC34, SFT2D1, COX17, DUT, EDNRA, TOP2A, SRPX, GGH, TXNDC12, PCDH7, C1QTNF7, DEPDC1, PARPBP, MRAP2, FGF7P6, ARPC1A, CHCHD1, GBP3, PNPLA4, BLVRA, FAHD1, TACC3,
SIAE, CES1, ANXA2P2, SVIL, NUF2, KIF18A, NDC80, SLIRP, TXNL4A, MATN2, BRIP1, RBX1, SNRPF, DOCK11, UCHL3, UQCRFS1, DEPDC1B, NME1-NME2, GINS1, MED27, LOX, EEF1E1, SMC2, CENPQ, PCLAF,
CENPA, COX7A2, KRT19, CENPI, NRCAM, CENPE, ANXA1, DYNLT2B, UBE2F, ATOX1, DIAPH3, TIMM8B, ETFRF1, TALDO1, RTL8C, UQCRH, POLR1F, HINT2, KIF15, MSRB2, UQCR10, CARD16, SNORD116-2, RIDA, GPN3,
COMMD1, IFT52, MKI67, CDC23, RPL39L, MRPL20, SNORD41, LSM5, GUCY1B1, UQCC2, DDX50, TBC1D31, ARHGEF3, HIKESHI, MTERF3, PSMB3, KIF11, CENPF, HHIP, NDUFV2, COL5A2, TMEM117, RYR2, RAD51AP1, RAB23,
TES, LRRC69, MND1, ALDH1L2, STX8, SPC25, MAD2L1, PSMB5, FHL2, BEND6, CLSPN, RPL22L1, IGFBP3, PSMG2, COA6, ACBD6, NDUFB1, C12orf75, UQCC5, APOO, NDUFAF1, NDUFA12, GTF2H5, EXO1, HAUS1,
CCNB1, PYGL, CCNA2, CISD1, TTK, ASPM, GTF3A, PRDX4, MEF2C, TMEM256, STMN2, PDCL3, PLGRKT, PTTG1, FUNDC1, CCNB2, NDUFS5, SDHB, PDLIM1, COPZ2, NTAQ1, ARHGAP18, MELK, TPD52L1, HPF1,
CAV2, LRRC17, UBE2T, NID2, NKAIN3, LSM6, TRMT61B, RRM2, BIRC5, PPP1R14A, NDUFB3, C3, TPX2, MRPL47, DNAJC15, ANGPTL2, RTRAF, GAGE2E, AVEN, ATP5F1E, BUB1, NMI, LAMA4, POPDC1, COL21A1,
ALYREF, C15orf61, LXN, ALG14, ATP5F1EP2, MRPS15, RAB32, NUP37, CD9, NAE1, MDH1, HMMR, IL17RB, CBLN4, CMSS1, FABP5P3, EMP2, RPL31, COPS4, NUDT5, NUDCD1, MRPL15, KIF23, NIPSNAP3A, EDIL3

Gene set: polycystic ovary syndrome DOID-11612 human GSE48301 sample 560
Study: GSE48301
